Organism: Mus musculus
Source: Enrichr library HDSigDB Mouse 2021
Set type: gene signatures collected for Huntington's disease research
Resource: https://www.hdinhd.org/

Genes (1017):
A2m Abcc12 Abcc8 Abhd14b Abitram Abr Acan Acap3 Acsl3 Acta2 Actn3 Adam8 Adamts10 Adamts20 Adamts4 Adamtsl4 Adcy1 Adcy7 Adgrb1 Adgrf4 Adgrl4 Adhfe1 Adra2a Agbl2 Agt
Aifm3 Aipl1 Airn Ajm1 Ak1 Ak4 Ak5 Alad Aldh1a7 Aldoc Alkbh5 Alkbh6 Alpk3 Als2cl Amigo3 Ampd2 Ankrd13b Ankrd34a Ankrd34c Ankrd53 Ankrd55 Ankrd63 Ap1g2 Ap3m2 Ap5z1
Apln Apobec2 Apold1 Appl2 Aqp2 Aqp4 Aqp6 Arhgef2 Arhgef37 Arhgef39 Arid1a Arid5a Arl5b Arr3 Arrdc3 Arsg Arvcf Asah2 Aspa Asrgl1 Atf3 Atoh7 Atp1a1 Atp1a2 Atp1b1
Atp1b2 Aunip Avil Avpi1 B4galnt2 B4galnt4 Bag3 Baiap2 Bambi Bcan Bcat1 Bcl7b Bcl9l Bid Bmf Bmp1 Bnc2 Bnipl Brms1 Brpf1 Bsg Btbd3 Btg1 Bub1b C1ql1
Cabp1 Cabp2 Cabp4 Cacna1s Cacna2d3 Cacnb2 Camk1d Camk1g Camk2a Camk2b Camk4 Camkk1 Camkk2 Capns1 Carns1 Cavin1 Cbln1 Cbln3 Cbln4 Ccdc120 Ccdc121rt2 Ccdc28a Ccdc28b Ccdc3 Ccdc62
Ccdc63 Ccdc69 Ccdc74a Ccdc92 Ccn1 Ccng2 Cd300a Cd300lb Cd300lf Cd38 Cd44 Cd81 Cdc42ep2 Cdc42se1 Cdh5 Cdhr3 Cdk14 Cdk15 Cdk16 Cdk2ap2 Cdon Cel Cercam Cfap100 Cfap53
Cfap74 Cfl2 Cfp Cgnl1 Chaf1a Chn1 Chn2 Chrd Chrna3 Chrna4 Chrnb1 Chrnb2 Chrnb4 Chst8 Cipc Cited4 Ckb Clcn1 Cldn11 Clic3 Clip4 Clstn2 Clu Cmtm5 Cnih2
Cnmd Cnn1 Cnnm4 Cnp Cnpy1 Cnr1 Cntfr Cntnap1 Col11a1 Col1a1 Col1a2 Col20a1 Col24a1 Col27a1 Col4a1 Col4a2 Col6a3 Coq8a Cpeb1 Cplx2 Cpne6 Cracd Crebrf Creg1 Crhr1
Cripto Crispld2 Crtac1 Crtam Crtc2 Cryab Csrp1 Cyp27a1 Cyp2s1 Cyp46a1 Daam2 Dact1 Dao Dbn1 Dbndd2 Dcdc2b Ddn Ddr1 Def8 Degs1l Dennd4b Des Desi1 Dgcr2 Dgkz
Dhcr24 Dhcr7 Dhrs11 Diras1 Diras2 Dlg4 Dnah10 Dnah11 Dnai2 Dnajb2 Dnm1 Dpp6 Dpy19l1 Drc2 Dusp1 Dusp5 E2f6 Ebp Ece1 Ecm1 Edem2 Edil3 Efemp1 Efhd1 Efnb3
Egfl8 Egr1 Ehd4 Eif4a1 Eno2 Eno3 Entpd2 Entpd4 Epb41l1 Epb42 Epha1 Epha2 Epn3 Eps8l2 Erbb3 Erbin Erf Ermn Esrrb Esrrg Etnppl Evx1 Extl1 Eya2 Fa2h
Faap20 Fabp5 Fads1 Fam131a Fam131b Fam20c Fam216b Fam43b Fanci Farp2 Fat2 Fat3 Fbln1 Fbln2 Fbln5 Fbn1 Fbrsl1 Fbxo2 Fbxo40 Fdft1 Fdps Fdxr Fgf1 Fgf11 Fgf12
Fgf14 Fgfr2 Fgfr3 Fhdc1 Fhod1 Flrt1 Fn1 Fnbp1 Fos Fosb Foxj1 Fth1 Fut7 Fxyd1 Fzd10 Gabpb2 Gabra3 Gabra5 Gabrd Gadd45b Galnt14 Gamt Gatm Gclm Gcnt1
Gcsh Gdf10 Gdpd3 Gdpd5 Gfod1 Gfy Gimap6 Gja1 Gjb2 Gjc3 Gli1 Glod5 Glra1 Glra4 Gls2 Glul Gmppa Gng13 Gnmt Gnrh1 Golga7b Gpat3 Gpatch4 Gpr37 Gprc5b
Gprc5c Gpx4 Gpx6 Grb14 Grik4 Grin2c Grina Gripap1 Grk3 Grk5 Grm3 Grm4 Gsg1l Gss Gstm2 Guca1b Hacl2 Hapln1 Hapln2 Hapln4 Haus3 Hbegf Hcn2 Hcn4 Hdac10
Heg1 Hes6 Hhatl Hipk4 Hlcs Hlf Hmgcl Hoxa2 Hoxb3 Hpcal1 Hpn Hpse Hr Hrh2 Hrh3 Hs3st2 Hsd17b7 Hsd3b7 Hsf4 Hspa12a Hspb6 Htt Icam5 Id2 Ier2
Ier3 Ifrd2 Ift140 Igfbp5 Ikbke Il1rap Il20rb Il33 Ina Inca1 Inpp5j Inppl1 Insig1 Insyn2a Ints7 Iqcc Iqsec3 Irf2bp2 Irf2bpl Itga2b Itga3 Itga7 Itgb4 Itgb5 Itih3
Itih5 Itpkb Itpkc Jade2 Jaml Jhy Jph4 Jsrp1 Junb Jup Kalrn Kank4 Kash5 Kcna6 Kcnab2 Kcnb1 Kcnc1 Kcnc2 Kcnc3 Kcnd2 Kcng4 Kcnh3 Kcnip4 Kcnj10 Kcnj11
Kcnj9 Kcnk13 Kcnk3 Kcnq2 Kcns3 Kcnv2 Kctd13 Kctd4 Kctd9 Kdm6b Khnyn Kif14 Klc2 Klhdc7a Klk6 Kmt5c Krt26 Krt9 Lamp5 Lancl1 Laptm4b Las1l Ldb1 Ldb3 Ldhb
Ldhd Ldlr Ldlrap1 Lgi3 Lgi4 Lhx2 Limd2 Litaf Lmod1 Lpin3 Lrig1 Lrrc32 Lrrc74b Ltbp3 Lurap1 Lxn Ly6g6e Ly6g6f Lyrm7 Lzts2 Maf Mafb Mag Mal Mamstr
Man2a2 Manba Map3k12 Map3k14 Map3k20 Map4k2 Mapk12 Mapkapk3 Marveld2 Mast4 Max Maz Mbd6 Mbp Mcam Mcf2 Mcm2 Mcm4 Mdk Megf11 Mei1 Meis2 Meltf Mfap2 Mfsd2b
Micall1 Midn Mif4gd Mknk2 Mlst8 Mmel1 Mmp17 Mmp24 Mmp28 Mobp Morn1 Mpp3 Mpzl3 Mras Mrc2 Mrgprf Mrm1 Mrpl17 Mrps28 Msantd1 Msh5 Mslnl Msmo1 Mst1 Mtcl1
Muc13 Mvp Mxd1 Mxra7 Mybpc3 Myh11 Myl1 Myl9 Myo1a Nab1 Nab2 Nacc2 Napa Nat8l Nbeal2 Nbl1 Ncaph2 Ncs1 Ndor1 Ndrg1 Ndrg2 Ndrg3 Ndst4 Neb Necab2
Nedd9 Nefh Nefl Nefm Neu2 Neurod1 Neurod2 Nfe2l1 Nfic Ngef Niban3 Nkain1 Nkain2 Nlrc3 Nmral1 Nop10 Nox1 Npc1l1 Nr1d1 Nr4a1 Nr4a2 Nrg1 Nrsn2 Nsdhl Nsg1
Ntng2 Ntrk1 Ntsr2 Nudt8 Nup50 Nupr1 Nutf2 Nxph3 Nxph4 Odf2 Olfm1 Opcml Oprd1 Oscp1 Ovgp1 P2rx5 P2rx6 P3h3 Pacs2 Pacsin2 Pacsin3 Padi1 Padi2 Pamr1 Pan2
Pappa Papss2 Paqr6 Paqr7 Pard6a Parp3 Patj Pcbp4 Pcdhgc4 Pcdhgc5 Pcp4 Pcp4l1 Pcyt2 Pde1a Pde2a Pde8a Pdk2 Pdlim1 Pdlim2 Pdrg1 Peak1 Pecam1 Per3 Perm1 Pex5l
Pfkm Pgm5 Phlda3 Phldb1 Phyhip Pi4kb Pigq Pik3c2b Pik3r3 Pimreg Pitpnm3 Piwil2 Pkd2l1 Pla2g3 Pla2g7 Plbd2 Plcb3 Plekha7 Plekhb1 Plekhd1 Plekhf1 Plekhg4 Plekhh1 Plekho1 Plk5
Pllp Plp1 Pls1 Pltp Plvap Plxdc1 Plxnd1 Pmp22 Pnkd Pnpla3 Polr2e Polrmt Popdc3 Porcn Ppat Ppfia4 Ppip5k1 Ppm1f Ppp1cc Ppp1r15a Ppp1r1b Ppp1r3c Ppp5c Prag1 Pram1
Prdx6 Preb Prelid3a Prkaca Prkcd Prmt8 Prodh Prom2 Prr18 Prrt2 Prune2 Prxl2a Psd Pstpip2 Pth1r Ptms Ptpn22 Ptprh Ptprs Pvalb Pycr1 Pygm Qdpr Rab11fip5 Rab29
Rab37 Rab4a Rap1gap2 Rapgef3 Rapgef5 Rarres2 Rasal1 Rasd2 Rasef Rasgrf2 Rasgrp3 Rasl11b Rassf1 Rassf4 Rbfox3 Rcan2 Rcor2 Rec8 Reep2 Reep4 Reep6 Relt Reps1 Rflnb Rgl3
Rgs16 Rgs4 Rgs6 Rhbdd1 Rhog Ric3 Rin1 Rmi2 Rnf123 Rnf13 Rnf144a Rnf208 Rnf223 Rnf41 Rnh1 Robo4 Rorc Rrp36 Rtn4 Rundc3a S1pr1 Samd1 Samd3 Sapcd1 Saxo4
Sbk3 Sc5d Scg2 Scn4b Scrt1 Scx Sdc1 Sdr39u1 Sebox Sec14l2 Sel1l3 Selenon Sema3f Sema4a Sema7a Senp2 Septin3 Septin5 Serpinf1 Sertm1 Sez6l2 Sfswap Sfxn5 Sh3pxd2a Sh3pxd2b
Shcbp1l Shisa4 Shisa8 Shisal1 Shkbp1 Shmt1 Sidt1 Sidt2 Sik1 Sil1 Sipa1l1 Sirpa Ski Slain1 Slc14a1 Slc16a1 Slc16a10 Slc16a11 Slc17a6 Slc17a7 Slc17a9 Slc20a1 Slc20a2 Slc24a4 Slc25a22
Slc25a25 Slc25a29 Slc25a37 Slc25a42 Slc29a1 Slc2a3 Slc2a4 Slc30a1 Slc39a12 Slc3a2 Slc41a1 Slc41a3 Slc48a1 Slc4a9 Slc5a5 Slc66a1 Slc6a11 Slc6a5 Slc6a9 Slc7a11 Slc7a3 Slc8a2 Sln Smarcd2 Smarcd3
Smco3 Smg1 Smim38 Snrk Snx33 Sorbs3 Sort1 Sox10 Spaca6 Spacdr Sparc Sparcl1 Spata2 Spock3 Spsb2 Spty2d1 Spx Srcin1 Ssh3 Sst St3gal1 St3gal5 St8sia5 Stac2 Stac3
Stap2 Stat2 Stk32c Stk35 Stmn1 Stmn4 Stum Stx11 Suds3 Sun2 Susd2 Svep1 Syne4 Synj2 Synm Synpo Syt12 Syt7 Sytl2 Tafa2 Tagln Tbl2 Tcap Tedc2 Telo2
Tex2 Tgfa Tgm7 Th Thbs1 Them6 Thpo Thsd4 Thy1 Tiam1 Tlcd3b Tlcd4 Tldc2 Tle2 Tle6 Tm6sf2 Tmbim1 Tmco6 Tmeff1 Tmem109 Tmem125 Tmem132a Tmem141 Tmem145 Tmem150c
Tmem151b Tmem179 Tmem229b Tmem231 Tmem266 Tmem47 Tmem52 Tmem62 Tmem63a Tmie Tmod4 Tnfaip2 Tnfaip6 Tnfrsf10b Tnfsf12 Tnfsf13 Tns2 Tob1 Tomm34 Tomt Tox2 Tpcn1 Tpm2 Tppp3 Tpra1
Tprkb Tpst1 Trim2 Trim3 Trim36 Trim39 Trim59 Trim62 Trim72 Triobp Trmt1 Tshz2 Tspan18 Tspan2 Tspan4 Tspyl2 Tssc4 Tst Ttll3 Ttyh1 Ttyh2 Tuba4a Tubb3 Tubg1 Twsg1
Tyms Tyro3 Tyw3 Uaca Ubap1l Ube2d1 Ubtf Ucma Unc13d Unc5b Unc5d Ush1g Usp2 Usp28 Vamp1 Vcl Vgll4 Vipr2 Vsnl1 Vstm4 Vstm5 Vtn Vwa1 Vwa7 Vwf
Whrn Wipf3 Wnt2b Wscd2 Wwc1 Xk Ybx2 Ypel2 Ywhah Zdhhc8 Zfp36l1 Zfp91 Zglp1 Zic2 Zmat4 Zmynd10 Zmynd8

Gene list: Down-regulated Genes In Cerebellum Of HD Q175 Mice PMID26900923
Study: PMID:26900923
